Organism: Homo sapiens
Source: Enrichr library LINCS L1000 Chem Pert
Set type: genes differentially expressed after treatment with a drug or compound
Resource: https://clue.io/

Up-regulated or higher (6):
SPAG4, ECEL1, PIN1, CALR, ACTN4, CDK10

Down-regulated or lower (3):
BNIP3, AP2S1, MMP1

Gene set: CPC020 VCAP 6H-nafcillin sodium salt monohydrate-10.0
